Gene list: Canagliflozin_NCI-H661
Species: Homo sapiens
Database: Harmonizome dataset Tahoe Therapeutics Tahoe 100M Perturbation Atlas
Description: Canagliflozin perturbation in NCI-H661 cell line (Tahoe Therapeutics)
Set type: drug perturbation
Association: gene-drug perturbation associations by differential expression of gene following drug perturbation
Measurement: gene expression by RNA-seq

Increased expression (100):
PABPC1, HSP90AB1, HNRNPA2B1, HSPD1, HSP90AA1, TMSB4X, PRKDC, HNRNPU, PEG10, TSC22D2, NPM1, ANXA1, HNRNPA1, ZNF292, TOP2A, NUCKS1, ACSL3, MKI67, RAI1, NAMPT, EMP1, ITGB1, PUM1, ADAM9, TPM3,
EEF1A1, TRIO, SRP54, MATR3, ARL6IP1, MTF2, CLTC, CDC73, PAWR, KPNB1, XPO1, EIF4G2, HIF1A, SYNCRIP, YWHAZ, LYPLA1, CDC50A, RHEB, RBM39, G2E3, SF3B1, POLR2B, DDX56, YWHAE, ECT2,
MRPS30, HNRNPDL, QKI, PSME4, HNRNPM, DST, LRPPRC, RLF, KMT2E, YWHAQ, SUPT5H, CXADR, CENPF, SMCHD1, HNRNPD, NCKAP1, BCLAF1, PCBP2, PPP2CA, POTEF, ELF2, UBC, FUBP1, CSE1L, EIF4G1,
ENAH, ARHGAP12, ALDH1A1, SET, SP3, YES1, TPX2, SF3B2, IPO7, FXR1, EPRS1, PSMA6, RTN4, EPB41L2, BAZ1A, CSDE1, DNAJC5, WDR43, EVI5, CCNL1, HNRNPH3, HNRNPH1, MKLN1, SLC25A5, CAPZA2

Decreased expression (100):
IMMP2L, COL11A1, ERBB4, CTNNA2, CADM2, CDH6, CDH10, PCDH9, CTNNA3, PCLO, PARD3B, ADGRL2, RBMS3, GPC3, HCN1, UACA, PHIP, COL5A2, HS3ST5, ADGRV1, WSB1, SLIT2, GALNTL6, PTMA, TENM3,
RAD51B, SIPA1L3, RPS8, LRRC4C, RALGAPA1, TMSB10, NEBL, ANKRD12, COL1A2, BMPR1A, BACH2, ZC3H12B, PCDH7, TPT1, DOCK5, CSMD3, DSCAM, RAPGEF2, MRPS6, RPL35A, RPS16, RBM20, SMYD3, FOXP2, NRG1,
CDH19, HMCN1, RIGI, RPS6, SYT1, ROBO1, MPG, OSBPL10, RPL9, SIK2, NCOR2, NXN, ZC3HAV1, ISG15, NHSL1, P4HA1, ANKRD33B, INTS6, PBX3, GREB1L, MBD5, JMJD1C, COLGALT2, RPL37A, RPL31,
CUX1, CDH4, TTC28, MAML2, MPP2, ITGAV, KDM4B, GAPDH, MEIS2, GARRE1, ENO1, SLC44A5, IGF2BP3, IRF2BP2, PLEKHG1, RERE, FST, SAMD4A, UBN2, ARID2, KMT2C, NCAM2, HS6ST2, PGK1, TBCA
